PCNX4
Homo sapiens, Harmonizome dataset CM4AI KOLF21J CRISPRi Gene Perturbation Atlas

pecanex 4 (NCBI Entrez Gene Database, 64430)

Set type: gene perturbation
Association: gene-gene perturbation associations by differential expression of gene A following perturbation of gene B
Measurement: gene expression by RNA-seq

Increased expression (242):
GOLGA6L4, GPR75, HRH4, ZNF285, PDE6A, CLEC12A, HTR6, FGF20, SLC6A4, USP26, CPXCR1, ADGRE3, GJA5, NDRG1, ZSWIM2, THPO, TNFRSF18, TMIE, DMP1, PRB2, FOXD1, ZNF436, EFHB, PLCXD3, NTRK1,
BSND, PLIN1, MS4A15, OR2AJ1, TMEM82, SPDYE11, OC90, IL2RG, TRPC5OS, BMP3, PTGS2, LGALS2, GALR3, PCDH8, GUCY2D, MAGEA3, DNASE1L2, MGAM2, HES4, CCNB3, TRPC6, APLN, SH2D6, KMT2A, SLC39A5,
CYP4F12, ETV7, FCGR2A, LOC124901872, MEIOSIN, DYNLT4, TMEM266, TAFA3, PIERCE2, ALPG, VSIR, GBP3, CLEC10A, ADGRG3, AHNAK2, GLYATL1B, ACP7, SPMIP11, SPMIP10, ZC3H11C, LITAFD, STRIT1, RBM33-DT, SPMIP8, H2BK1,
C17orf113, LOC124903372, RHEX, STMN4, PDF, VCX3A, ALG10B, C7orf57, KLRF1, APOBEC1, SLAMF6, PGC, CYP3A4, OR2AT4, TMEM235, PTP4A1, OOSP1, SAMD11, GIPR, APOBEC3A, WNT16, RAB36, SPATA22, GCSAM, KHDC1L,
ABCA9, ARL14EPL, PRDM7, NPIPB8, CATSPER3, PLA2G4E, CXCR5, CTAGE9, PRM1, GOLGA6A, CALHM1, SH2D4B, HUS1B, MAB21L3, CCDC27, FAM209A, HHATL, THTPA, S100A14, PMP2, DUSP26, ZNF365, PCDHGB2, EBF2, FNDC1,
MRLN, OPRK1, RABGGTA, GPR18, PPP1R14D, C20orf144, ASTL, KCNA2, ARHGAP40, GAS2L2, MKRN2OS, PPP1R27, ACSS1, CCDC78, BTG4, GOLGA8H, GOLGA8O, DAOA, FOXF2, SLC25A31, PRR33, SPEF1, GFRAL, PLA2G12B, OTOP2,
CTSF, CA5A, NOBOX, NYX, LY6G6D, ITGAM, IL21R, PPP1R3D, CHTF8, GHRH, KIF12, MEIOB, SLC7A4, PIK3C2G, CETP, DNAH6, GALNT15, ANGPTL6, RNF148, VWC2L, FRMPD2, OR10G3, KCTD4, EPO, FZD1,
CSPG4, TPPP, SERTM1, CHRNA10, HSPB9, EPHB3, NR4A2, GYS2, EMCN, RHOV, TMEM184A, RNASE9, RUNDC3B, UPK2, TMEM229B, UCP3, MTCL2, SHROOM4, PADI4, MOCS3, C6orf89, RPS6KA5, OTUD7A, RUNDC3A, ELAPOR1,
CDPF1, CPXM1, ARFGEF3, SLC35D1, DUSP9, NGFR, SLCO1B1, OVOL3, KIFBP, PREX2, GRINA, ZBTB47, MRPS24, PJVK, C1orf210, CHODL, KCNC4, ZNF107, SKIL, BTBD17, RASSF9, PRMT5, ACOT12, RAD21L1, SCARF1,
ELMO3, ALX3, TMEM53, SHTN1, LRFN1, SARNP, MOSPD1, DHX8, PDSS1, ZFTA, CDC16, KANK4, TOR4A, GIGYF1, CAPN1, PRPF6, ZNF837

Decreased expression (115):
- H4C2 (H4 clustered histone 2)
- GPR22 (G protein-coupled receptor 22)
- ALPK2 (alpha kinase 2)
- SERPINF2 (serpin family F member 2)
- CRIP1 (cysteine rich protein 1)
- YY2 (YY2 transcription factor)
- NBPF11 (NBPF member 11)
- CRYGB (crystallin gamma B)
- SLC22A9 (solute carrier family 22 member 9)
- SPAG8 (sperm associated antigen 8)
- ADAM29 (ADAM metallopeptidase domain 29)
- PADI2 (peptidyl arginine deiminase 2)
- METTL24 (methyltransferase like 24)
- A1CF (APOBEC1 complementation factor)
- LRRC38 (leucine rich repeat containing 38)
- DISP2 (dispatched RND transporter family member 2)
- NAT16 (N-acetyltransferase 16 (putative))
- MYBPC1 (myosin binding protein C1)
- NXPH3 (neurexophilin 3)
- DNAI7 (dynein axonemal intermediate chain 7)
- CRYZL2P-SEC16B (CRYZL2P-SEC16B readthrough)
- OPRM1 (opioid receptor mu 1)
- MMD2 (monocyte to macrophage differentiation associated 2)
- NR1I2 (nuclear receptor subfamily 1 group I member 2)
- DOLK (dolichol kinase)
- KCNG2 (potassium voltage-gated channel modifier subfamily G member 2)
- POLR2J2 (RNA polymerase II subunit J2)
- PPP1R42 (protein phosphatase 1 regulatory subunit 42)
- PNMA8C (PNMA family member 8C)
- TMEM229A (transmembrane protein 229A)
- TBX22 (T-box transcription factor 22)
- MEP1B (meprin A subunit beta)
- OVGP1 (oviductal glycoprotein 1)
- ZNF582 (zinc finger protein 582)
- KIRREL2 (kirre like nephrin family adhesion molecule 2)
- MMP3 (matrix metallopeptidase 3)
- CCDC9 (coiled-coil domain containing 9)
- ERVV-2 (endogenous retrovirus group V member 2, envelope)
- CCDC158 (coiled-coil domain containing 158)
- C17orf107 (chromosome 17 open reading frame 107)
- AQP5 (aquaporin 5)
- CRYBB3 (crystallin beta B3)
- FLRT1 (fibronectin leucine rich transmembrane protein 1)
- EPHA10 (EPH receptor A10)
- ITLN2 (intelectin 2)
- ALOXE3 (arachidonate epidermal lipoxygenase 3)
- KPNA7 (karyopherin subunit alpha 7)
- LIN7B (lin-7 cell polarity scaffold B)
- GJB7 (gap junction protein beta 7)
- TAS2R20 (taste 2 receptor member 20)
- CS (citrate synthase)
- KIAA0930 (KIAA0930)
- IDH2 (isocitrate dehydrogenase (NADP(+)) 2)
- ARID5A (AT-rich interaction domain 5A)
- CDH11 (cadherin 11)
- PCNX4 (pecanex 4)
- POLR1F (RNA polymerase I subunit F)
- SELENBP1 (selenium binding protein 1)
- PHYHIP (phytanoyl-CoA 2-hydroxylase interacting protein)
- ANKRD35 (ankyrin repeat domain 35)
- KCNT2 (potassium sodium-activated channel subfamily T member 2)
- TSLIG3C (tRNA splicing ligase complex subunit 3C)
- ZNF222 (zinc finger protein 222)
- CYP4V2 (cytochrome P450 family 4 subfamily V member 2)
- KCNJ12 (potassium inwardly rectifying channel subfamily J member 12)
- ZNF76 (zinc finger protein 76)
- MPDZ (multiple PDZ domain crumbs cell polarity complex component)
- APBA3 (amyloid beta precursor protein binding family A member 3)
- ABCA7 (ATP binding cassette subfamily A member 7)
- KIAA0040 (KIAA0040)
- SLC25A10 (solute carrier family 25 member 10)
- CPNE7 (copine 7)
- MALSU1 (mitochondrial assembly of ribosomal large subunit 1)
- ZNF414 (zinc finger protein 414)
- HS3ST4 (heparan sulfate-glucosamine 3-sulfotransferase 4)
- SLC22A2 (solute carrier family 22 member 2)
- TUBA1A (tubulin alpha 1a)
- WDCP (WD repeat and coiled coil containing)
- DSC3 (desmocollin 3)
- MMP21 (matrix metallopeptidase 21)
- KIFC2 (kinesin family member C2)
- HYAL3 (hyaluronidase 3)
- HSPB2 (heat shock protein family B (small) member 2)
- ETS1 (ETS proto-oncogene 1, transcription factor)
- USP24 (ubiquitin specific peptidase 24)
- YWHAE (tyrosine 3-monooxygenase/tryptophan 5-monooxygenase activation protein epsilon)
- RPS13 (ribosomal protein S13)
- PPM1L (protein phosphatase, Mg2+/Mn2+ dependent 1L)
- TMEM14B (transmembrane protein 14B)
- FREM2 (FRAS1 related extracellular matrix 2)
- ZNF415 (zinc finger protein 415)
- PPP2R5E (protein phosphatase 2 regulatory subunit B'epsilon)
- PMPCA (peptidase, mitochondrial processing subunit alpha)
- PINK1 (PTEN induced kinase 1)
- YEATS2 (YEATS domain containing 2)
- FARP1 (FERM, ARH/RhoGEF and pleckstrin domain protein 1)
- TECR (trans-2,3-enoyl-CoA reductase)
- IER5 (immediate early response 5)
- CCDC8 (coiled-coil domain containing 8 subunit of 3M complex)
- SCLT1 (sodium channel and clathrin linker 1)
- H2BC18 (H2B clustered histone 18)
- BUB1B (BUB1 mitotic checkpoint serine/threonine kinase B)
- AKT1 (AKT serine/threonine kinase 1)
- PACRGL (parkin coregulated like)
- PDCL3 (phosducin like 3)
- FAM53C (family with sequence similarity 53 member C)
- MAP2K6 (mitogen-activated protein kinase kinase 6)
- RPS6KA2 (ribosomal protein S6 kinase A2)
- EXOC6 (exocyst complex component 6)
- TXNRD3 (thioredoxin reductase 3)
- DBNDD2 (dysbindin domain containing 2)
- PNMA3 (PNMA family member 3)
- BTBD8 (BTB domain containing 8)
- LSR (lipolysis stimulated lipoprotein receptor)
- PHEX (phosphate regulating endopeptidase X-linked)
